Organism: Homo sapiens
Source: Enrichr library LINCS L1000 Chem Pert
Set type: genes differentially expressed after treatment with a drug or compound
Resource: https://clue.io/

Up-regulated or higher (70):
ACAD8, ACKR4, ACO2, ACTG1, ADGRV1, AKIRIN2-AS1, AKR1A1, ALAS1, ALDH1A2, AMPD2, APOOL, ARHGAP25, ARHGEF6, ARL2BP, ATAD2, ATP6V0A2, ATP6V0E1, BABAM2, C6orf62, CCDC144A, CCDC30, CCR1, CD40, CD8B, CDK10,
CEP135, CHN1, COPE, COX7A2, COX7B, CPS1-IT1, DDX19A, DNPH1, DUSP1, DYRK1B, ELP3, FBXW10B, FOXG1, GFAP, GNAT1, H2BC8, HAX1, HTT, IFT46, IGFBP1, IGFBP2, IL17RC, ISG20L2, ITGA2, LILRB3,
MTMR7, NEU2, NPM1, NPM3, NPY, NRG1, NXPH3, PDIA6, PLS1, POU5F1P4, PPIG, PPP2R2D, PSMC3IP, PTPRC, RPS16, STUM, TCP10L3, TOR1AIP1, UCP3, ZC3H7B

Down-regulated or lower (84):
UBE2L6, SCP2, CTTN, ABHD17A, CTNND1, ZRSR2, BGN, CAV2, KIAA0509, ZP2, BEX4, ATXN7L1, TSPAN4, GFPT1, ZNRF4, CTSD, FRS3, RFC2, CD6, CCHCR1, DNAI2, PIK3C2B, FKBP1A, CFLAR, ARPC2,
GSTM3, GABRR2, C3, CADM1, ZNF84, JADE2, CA4, CDK9, SOX11, SINHCAF, ARHGEF2, TARBP1, ZYX, CHRNA4, DPYSL4, CDH3, SLC27A3, TANC2, PRKACA, PPP2R5D, TES, ZNF93, FAM13B, GID8, CYP4F11,
SLC19A4P, BBIP1, ZNHIT1, DHDDS, RECK, HDAC6, PIN1, GATA1, CDC5L, GNL3L, NUS1P3, HLA-DRA, ZPBP, ZSCAN12, FBN1, DPP6, C2CD2, CTRB2, TLE6, UBR7, HNRNPL, EIF4EBP1, CALM1, CHST3, GATA3,
BTD, AOX1, ZZEF1, CSNK1G1, DCTN1, ALX3, MICALL1, ISYNA1, LILRA5

Set: CPC006 CL34 6H-hdac6 inhibitor isox-10.0
